Organism: Homo sapiens
Source: CM4AI KOLF21J CRISPRi Gene Perturbation Atlas, Harmonizome

Up-regulated genes (180):
ABCC8, ADAM2, ADAM29, ADH5, ALG10B, ANKHD1, ANKRD34A, ANKRD61, ANXA2, APOH, ARHGAP40, ARHGEF37, ARMCX1, ART1, ASCL5, ASPG, ATOH7, ATP13A5, ATP6V1D, BCL2L15, BIRC7, BTBD16, C1orf162, C4orf17, CAPN3,
CD28, CD34, CD79A, CDH10, CDHR5, CDK20, CHRM1, CLCF1, CLEC19A, CPLX4, CX3CR1, DEPP1, DMBX1, DMP1, DNAI7, DRC7, EIF2S3B, EPB41L4A, EPGN, ESX1, ETV6, FAH, FATE1, FBXL8, FGL2,
FNDC5, FOLR1, FOXE1, FOXE3, FPR2, GALK1, GBA3, GOLGA6L7, GP5, GPAT2, GPR142, GPR149, GPR150, GPR179, GUCY1A1, H2AC18, HEATR9, HES2, HHIPL2, HORMAD1, HYKK, ID2, IL12A, IL40, IL5,
KCNK1, KCNS1, KXD1, LCN12, LILRA4, LMF2, LOC107986837, LRRC38, LRRC71, LTB, MAB21L1, MAG, MAGEB17, MAP1LC3C, MAP7D3, MGAT4D, MIP, MORC1, MPP4, MS4A13, MT3, NFKBIZ, NIPAL2, NLRP14, NRN1,
NUDT14, ODAPH, OLIG2, ONECUT3, OR14A2, OR1D2, OR1R1, OR2A1, OR52A5, OR56A4, OR9Q1, OVOL3, OXER1, PARP3, PDC, PDZD9, PGAM4, PIP, PITX2, PNLIPRP3, POTEF, PPM1E, PRG2, PRRT1B, PRRX1,
PRSS36, PSMA8, PTK6, PTPRH, PXDC1, QNG1, R3HDML, RAG2, REELD1, RIPPLY2, RRAS2, RSPO3, RTN4RL1, RUFY4, SAG, SAMD1, SCNN1D, SCNN1G, SIDT1, SIGLEC11, SLC16A13, SLC22A14, SLC25A31, SLC5A1, SLC6A13,
SLC8A2, SLN, SLX1B, SMCO3, SORBS3, SPDYE11, SPON2, SSNA1, STARD6, STOML3, TEX35, TG, TIMM23, TLR7, TMEM217, TMEM64, TMPRSS4, TMPRSS7, TPSD1, TRADD, TREML1, TTLL13, TUB, UBA6, UNC45B,
VAX2, VNN2, XCL1, ZACN, ZPLD1

Silenced gene: KCTD15
